Organism: Homo sapiens
Source: Enrichr library LINCS L1000 Chem Pert
Set type: genes differentially expressed after treatment with a drug or compound
Resource: https://clue.io/

Up-regulated or higher (80):
ABCC2, ABR, ADH5, ADRA1A, AK2, ALDH3A2, APEH, APOE, ASCL1, ASRGL1, BSPRY, BTF3P11, C1QB, C2CD5, C5, CBLL1, CCL25, CD86, CDH3, CENPQ, CLN5, CMC2, CNOT8, COL1A1, COL1A2,
COPZ2, CRY2, CTBP2, CYP51A1, CYTH1, DICER1, DPM3, EMX1, EPS8L1, ERG, EZH1, GNG5, GRM4, GRWD1, HEBP1, HLF, HLTF, HSD17B11, HSP90B1, IGFBP1, IGFBP2, KCNMA1, L1CAM, MNAT1, NOTCH1,
NPM1, NPM3, NQO2, NR0B1, NR0B2, NREP, NRG1, PDIA6, PKP3, PLXDC1, PTK2B, PTMA, RAB15, RETREG2, RFX1, RHOV, RITA1, SLC22A1, SLC38A7, SMG7-AS1, SOD2, SPINK2, SRC, STUM, THAP11,
TRIM13, TRPV6, UTP25, VIPAS39, ZNF586

Down-regulated or lower (38):
ANK1 ARL1 ASAP3 BCL2L10 BLMH CADM4 CALU CANX CARMIL1 CCL5 CD7 CDKN2D CMPK1 CNOT4 COX5B CTNND1 CTTN DAXX DNAJC1 DNMT1 DUSP3 EBP EGFR EHMT1 FBN1
FOXG1 HLA-DMA ITCH KCNAB1 KIAA0509 KLHL9 LINC01565 LPGAT1 NENF POP4 RAC2 SFRP1 YME1L1

Gene list: CPC014 A375 6H-ei-346-10.0
